Gene set: CPC014 MCF7 24H-BRD-K72703948-10.0
Species: Homo sapiens
Database: Enrichr library LINCS L1000 Chem Pert
Set type: genes differentially expressed after treatment with a drug or compound
Resource: https://clue.io/

Up-regulated or higher (77):
ABCA4 ACTB ADAP1 ADCY2 ADD3 ADGRE5 AKAP13 AKT3 ALMS1 APMAP APOC1 ARHGAP19 ARHGEF3 ARID5B ATP2B1 ATXN2L B9D2 BTF3P11 CACNA1G CCL17 CCND1 CD209 CD8B CDC14B CEP68
CERS4 CLN8 CLU CNOT6 CNPPD1 CRELD2 CRIPT DBI DNMT1 DOCK9 DPT DUSP22 EAF2 EDA2R ENSA ESR1 FAM149B1 FAM224A FZR1 GCLC GOLGA1 GUF1 HAX1 HBB HLA-DRA
HNRNPA3 HUS1 IGFBP1 INF2 ING1 ITGA8 ITPR1 KRT31 LHCGR MAP4K5 MIA2 MVB12B MYO1F NPEPL1 NVL PKLR PNOC PPP2R5D REEP4 RPA1 RREB1 SMC1A TANC2 TJAP1 TMEM230
USP14 ZC3H7B

Down-regulated or lower (48):
ABRAXAS2, ACTB, ADGRB3, ADH5, ALDH6A1, ANKRD36BP2, AP3S2, APP, ARHGAP25, ARHGDIB, ASB1, ATP6V1D, ATP8B4, BABAM2, BAD, BCAT1, C2CD2, CAPNS1, CAT, CD320, CD86, CEACAM21, CEP135, CES3, CHI3L1,
DAXX, DEGS1, DMAC2, DUSP3, DUSP4, ERG, FKBP4, GFI1B, GNAS, GPRASP3, GUCY1A2, IL1R1, MAP4K4, MYL9, OXCT1, PPIC, PPID, RAB27A, SLC1A4, STAT5B, TIMM17B, WASF3, ZC2HC1C
